Set: CPC006 VCAP 6H-BRD-K94325918-10.0
Species: Homo sapiens
Database: Enrichr library LINCS L1000 Chem Pert
Set type: genes differentially expressed after treatment with a drug or compound
Resource: https://clue.io/

Up-regulated or higher (74):
- CDC42EP1 (CDC42 effector protein 1)
- JUN (Jun proto-oncogene, AP-1 transcription factor subunit)
- SLC38A6 (solute carrier family 38 member 6)
- RPL31 (ribosomal protein L31)
- PRDX6 (peroxiredoxin 6)
- SLC27A3 (solute carrier family 27 member 3)
- SQLE (squalene epoxidase)
- POP5 (POP5 ribonuclease P/MRP subunit)
- NOTCH1 (notch receptor 1)
- AMZ2 (archaelysin family metallopeptidase 2)
- HSPH1 (heat shock protein family H (Hsp110) member 1)
- PLVAP (plasmalemma vesicle associated protein)
- ACTN2 (actinin alpha 2)
- SRGN (serglycin)
- SLC35E2A (solute carrier family 35 member E2A (pseudogene))
- PLP1 (proteolipid protein 1)
- LOXL1 (lysyl oxidase like 1)
- PTK2B (protein tyrosine kinase 2 beta)
- DTX3 (deltex E3 ubiquitin ligase 3)
- DICER1 (dicer 1, ribonuclease III)
- BCKDK (branched chain keto acid dehydrogenase kinase)
- DCUN1D4 (defective in cullin neddylation 1 domain containing 4)
- AAK1 (AP2 associated kinase 1)
- EPS15 (epidermal growth factor receptor pathway substrate 15)
- ADH5 (alcohol dehydrogenase 5 (class III), chi polypeptide)
- CCL25 (C-C motif chemokine ligand 25)
- ASRGL1 (asparaginase and isoaspartyl peptidase 1)
- SPPL2B (signal peptide peptidase like 2B)
- CYP20A1 (cytochrome P450 family 20 subfamily A member 1)
- C5 (complement C5)
- SNAPC3 (small nuclear RNA activating complex polypeptide 3)
- BAZ2A (bromodomain adjacent to zinc finger domain 2A)
- SLC22A1 (solute carrier family 22 member 1)
- SERPINB3 (serpin family B member 3)
- DOCK6 (dedicator of cytokinesis 6)
- ZXDB (zinc finger X-linked duplicated B)
- SRPK3 (SRSF protein kinase 3)
- PLSCR4 (phospholipid scramblase 4)
- PTPRK (protein tyrosine phosphatase receptor type K)
- FRS3 (fibroblast growth factor receptor substrate 3)
- CYP3A43 (cytochrome P450 family 3 subfamily A member 43)
- CCR3 (C-C motif chemokine receptor 3)
- ERC2 (ELKS/RAB6-interacting/CAST family member 2)
- DNAH3 (dynein axonemal heavy chain 3)
- CALU (calumenin)
- PODXL (podocalyxin like)
- FBL (fibrillarin rRNA 2'-O-methyltransferase)
- JPT2 (Jupiter microtubule associated homolog 2)
- CNTN1 (contactin 1)
- SLC3A2 (solute carrier family 3 member 2)
- PLS3 (plastin 3)
- SPN (sialophorin)
- SLC38A7 (solute carrier family 38 member 7)
- CLEC4A (C-type lectin domain family 4 member A)
- MNAT1 (MNAT1 component of CDK activating kinase)
- LSM14A (LSM14A mRNA processing body assembly factor)
- EIF4B (eukaryotic translation initiation factor 4B)
- PLXNB1 (plexin B1)
- SRC (SRC proto-oncogene, non-receptor tyrosine kinase)
- DYNLL1 (dynein light chain LC8-type 1)
- GDI2 (GDP dissociation inhibitor 2)
- SLC30A10 (solute carrier family 30 member 10)
- CCND2 (cyclin D2)
- GPR31 (G protein-coupled receptor 31)
- PLXDC1 (plexin domain containing 1)
- RNASEH2A (ribonuclease H2 subunit A)
- IGHM (immunoglobulin heavy constant mu)
- DNTTIP2 (deoxynucleotidyltransferase terminal interacting protein 2)
- RBM15B (RNA binding motif protein 15B)
- DNAH17 (dynein axonemal heavy chain 17)
- RFX1 (regulatory factor X1)
- ANP32A (acidic nuclear phosphoprotein 32 family member A)
- POLR3F (RNA polymerase III subunit F)
- ICMT (isoprenylcysteine carboxyl methyltransferase)

Down-regulated or lower (69):
- ABHD6 (abhydrolase domain containing 6, acylglycerol lipase)
- ACAA1 (acetyl-CoA acyltransferase 1)
- AFF1 (ALF transcription elongation factor 1)
- AK2 (adenylate kinase 2)
- AKAP13 (A-kinase anchoring protein 13)
- AKT1 (AKT serine/threonine kinase 1)
- APOE (apolipoprotein E)
- ARHGAP25 (Rho GTPase activating protein 25)
- ATP8A2 (ATPase phospholipid transporting 8A2)
- ATXN2L (ataxin 2 like)
- BMAL1 (basic helix-loop-helix ARNT like 1)
- CAPG (capping actin protein, gelsolin like)
- CAPN10 (calpain 10)
- CD84 (CD84 molecule)
- CDK8 (cyclin dependent kinase 8)
- CDKN2D (cyclin dependent kinase inhibitor 2D)
- CEP135 (centrosomal protein 135)
- CEP85 (centrosomal protein 85)
- COPS8 (COP9 signalosome subunit 8)
- CTSE (cathepsin E)
- DDR1 (discoidin domain receptor tyrosine kinase 1)
- DIMT1 (DIM1 rRNA methyltransferase and ribosome maturation factor)
- ECPAS (Ecm29 proteasome adaptor and scaffold)
- EFHD1 (EF-hand domain family member D1)
- ENDOU (endonuclease, poly(U) specific)
- ETF1 (eukaryotic translation termination factor 1)
- FAM149B1 (family with sequence similarity 149 member B1)
- FAM153A (family with sequence similarity 153 member A)
- FBXO7 (F-box protein 7)
- FERMT2 (FERM domain containing kindlin 2)
- FTSJ1 (FtsJ RNA 2'-O-methyltransferase 1)
- GATA1 (GATA binding protein 1)
- H2BC8 (H2B clustered histone 8)
- HCN2 (hyperpolarization activated cyclic nucleotide gated potassium and sodium channel 2)
- HNRNPA3 (heterogeneous nuclear ribonucleoprotein A3)
- HOXB8 (homeobox B8)
- IER3IP1 (immediate early response 3 interacting protein 1)
- IFNA14 (interferon alpha 14)
- IGFALS (insulin like growth factor binding protein acid labile subunit)
- IGHM (immunoglobulin heavy constant mu)
- IL22RA1 (interleukin 22 receptor subunit alpha 1)
- KCNA2 (potassium voltage-gated channel subfamily A member 2)
- KCNK5 (potassium two pore domain channel subfamily K member 5)
- KDELR2 (KDEL endoplasmic reticulum protein retention receptor 2)
- KLHDC8A (kelch domain containing 8A)
- KLHL22 (kelch like family member 22)
- KLHL23 (kelch like family member 23)
- MAP7 (microtubule associated protein 7)
- MPP3 (MAGUK p55 scaffold protein 3)
- MTCL1 (microtubule crosslinking factor 1)
- NAV2 (neuron navigator 2)
- NMT1 (N-myristoyltransferase 1)
- NRP1 (neuropilin 1)
- PDGFRL (platelet derived growth factor receptor like)
- PGM5 (phosphoglucomutase 5)
- PKLR (pyruvate kinase L/R)
- PPFIBP2 (PPFIB scaffold protein 2)
- PPIA (peptidylprolyl isomerase A)
- PPP1R15A (protein phosphatase 1 regulatory subunit 15A)
- RABEPK (Rab9 effector protein with kelch motifs)
- RBM6 (RNA binding motif protein 6)
- RPAIN (RPA interacting protein)
- RPAP1 (RNA polymerase II associated protein 1)
- SMC3 (structural maintenance of chromosomes 3)
- SMNDC1 (survival motor neuron domain containing 1)
- SYNRG (synergin gamma)
- TBC1D9 (TBC1 domain family member 9)
- TM9SF1 (transmembrane 9 superfamily member 1)
- TOX4 (TOX high mobility group box family member 4)
